CPC008 MCF7 24H-ncgc00182364-01-10.0
Homo sapiens, Enrichr library LINCS L1000 Chem Pert

Set type: genes differentially expressed after treatment with a drug or compound
Resource: https://clue.io/

Up-regulated or higher (89):
AASS ABAT ABCA1 ABCA5 ABHD2 ACTL6B ADAMTS8 ADRA1A AHNAK AK2 AKIRIN2-AS1 ALDOB ANKRD12 APBB2 APEH ARF6 ARHGAP25 ARPC2 ATP6V1E1 BBS4 BHLHE40 BHMT BNC2 BUB1 C6orf62
CASKIN2 CD40 CD81 CD86 CDH10 CDHR1 CFH CLIP1 CLN3 DDX18 DEXI DPYSL4 DTL DTNA EP300 ERGIC3 ERLIN1 ESR1 FAM149B1 FAM153A FOXJ3 GABPB1 GAS2 GNL3LP1 GSDME
HAVCR1 HNRNPA3 IL16 INAVA ITFG2 ITGA2B KAZN KCND3 KCNJ12 KIF17 L1CAM LDLR LILRB3 LMO4 LOC100170939 LOC389906 LOX LOXL1 LYRM1 MBNL1 MBNL2 METTL4 MLNR OLFML2B PROS1
PRPF18 PTK2B RBMS1 RENBP RPAP1 SH3BP5 SMC1A SPAG1 SYNGR3 TBC1D1 TMEM258 USP14 VIPAS39 ZWINT

Down-regulated or lower (98):
ATP9A, AGL, COPS8, FBRS, CCKBR, ACTG1, IMPDH1, DHX9, ARIH2, EPAS1, FUBP1, EBP, WIPI1, EFHD1, CD7, ARID3B, RAB31, CD6, CAPRIN1, ETF1, ATP7A, PIN1, LSR, FLT1, CAPNS1,
CGA, BLVRA, ELK1, CCDC33, KAT6A, NRTN, EPM2A, ASMT, IL1R1, FBXL15, SATB1, DYNC1LI2, EFCAB11, CCZ1, LAMP1, MNAT1, CTNNA1, ZNF274, ALDH7A1, CLBA1, GATA4, MIIP, PAGR1, DCP1A, CLDN18,
CCDC15, AMPH, EEF1D, BABAM2, ASGR2, COCH, DGKE, ATP6V0A1, WDR83OS, ANKRD12, ALDH3B1, CHRNG, APOC4, CCT8L2, DYNLL1, CCDC40, GAR1, ARSD, ALDH6A1, FLNA, H4C4, ARMH3, CCDC81, CBX8, PGGHG,
CD24, BTBD3, ABCC6, UFM1, DGCR6L, DBR1, FMO2, NRSN2, WASHC4, NALF2, CASP10, CDC14B, TAX1BP1, WIPF2, AASDHPPT, CAPN9, BTF3, IQGAP1, MTCL1, DMPK, B4GALT3, DPY19L1, PTPRK
